# Homoharringtonine_SNU-423

Organism: Homo sapiens
Source: Harmonizome dataset Tahoe Therapeutics Tahoe 100M Perturbation Atlas
Set type: drug perturbation
Association: gene-drug perturbation associations by differential expression of gene following drug perturbation
Measurement: gene expression by RNA-seq

Homoharringtonine perturbation in SNU-423 cell line (Tahoe Therapeutics)

Increased expression (100):
HDAC9 HIVEP2 AKAP12 MYH9 TRIO ADM ERRFI1 ITGA2 ZBTB38 PGK1 PLIN2 NEDD4L NAV3 PLOD2 RND3 HMGA2 DCBLD2 NAV2 PALM2AKAP2 BIRC3 CDCP1 CDH13 IGFN1 CD44 TNFAIP3
ENO1 BNIP3 FRMD6 TXNRD1 PHLDA1 AHNAK SLC30A1 AMPD3 ADAMTSL1 FOSL1 NKAIN2 MSN FAT1 BTG1 ABTB2 STC1 MAGI2 MACF1 TXNIP BASP1 ARL4C IL6ST ZC3H12C COL12A1 CEP250
INHBA NRXN3 MCL1 ANGPTL4 DIO2 ZC3H11D MARCHF1 IFIT3 NDRG1 CD83 SAMD3 DST GBE1 TBC1D19 AFF3 HNRNPU PCLO EPB41L2 OGFRL1 PTK2 SAMD9 MYO10 TNIP1 SERPINE1 CREB5
RBMS3 SERPINE2 IQCJ-SCHIP1 SPTBN1 RAI14 CLMP VEGFA LDHA NT5E TMSB4X RAPH1 ZBTB10 PARP14 SEMA3A ASPH SIPA1L1 FMNL2 SLC16A3 MAPKAP1 PPP1R10 TUSC3 CDK6 SERTAD2 HIVEP1 CSF1

Decreased expression (100):
SPARC, MT2A, FRMD4A, FN1, VCL, PPP1R15A, EGR1, GAPDH, HLA-B, IER2, VIM, COL6A3, MKI67, CADM1, GOLGA4, UGCG, PABPC1, CCNL1, MT1G, VCAN, GRIN2A, GADD45B, FNDC3B, RBM39, TOP2A,
CENPF, BICC1, ARID4B, PDE10A, EXT1, ASH1L, SCD, TPT1, EDIL3, MYOF, PTMA, SMC4, VMP1, LOC102724023, DLG1, SMAD3, GNAS, IER3, HSP90B1, TNS3, PHLDB2, CTSD, TOP1, RSRC2, FTH1,
TFPI, MORF4L2, SLC38A2, SBF2, TENT5A, DIAPH2, LUC7L3, SFTPA2, SPAG9, SOD2, KMT2C, ANKHD1, IRF1, KIF4A, COL1A2, RPS6, ZSWIM6, KMT2E, DIAPH3, IGFBP3, UBC, COPA, JUN, RPS24, KLF10,
NHS, SYNE1, LRRC7, TPX2, ACTG1, SETD5, FHIP1A, CREBRF, COL8A1, ZMIZ1, EPAS1, FTL, THOC2, PRRC2C, CENPE, NT5C2, SMYD3, RTN4, MATR3, ASXL1, NFKBIA, WAC, NXN, STAT3, GPBP1
